Organism: Homo sapiens
Source: Harmonizome dataset Tahoe Therapeutics Tahoe 100M Perturbation Atlas
Set type: drug perturbation
Association: gene-drug perturbation associations by differential expression of gene following drug perturbation
Measurement: gene expression by RNA-seq

Increased expression (100):
AHNAK, ENO1, MYOF, ITGA2, FN1, PLEC, AOPEP, CEMIP, MYH9, CD44, BZW1, TPM3, TGM2, DOK5, LMO7, MSN, MCL1, EEF2, PALM2AKAP2, MACF1, SMAD3, EHBP1L1, HSPA8, FOXP1, LDHA,
PGK1, HNRNPU, APP, TXNIP, LAMC2, ITGA3, RPL3, RABGAP1L, EFNA5, HSD17B2, DUSP4, ST3GAL6, AHNAK2, RAI14, NIBAN2, SULF1, NEK7, SWAP70, POTEF, KCNK1, CUL4B, BCAR3, DPYD, NPM1, IFIT3,
DOCK5, SULF2, SRRM2, PTPN1, ASAP2, CALB1, TSC22D1, PTPN14, AFF4, BCL2L1, RPL4, KIAA0040, CLMB, NRG1, DST, ANKRD28, PARP14, SET, SEMA3C, DHRS3, LAMC1, RALGAPA2, AFAP1, ADAR, GRAMD1B,
BLCAP, PDLIM1, BMAL2, SCD, ASPH, CKAP5, DYNC1H1, DPYSL2, TMC5, ITPR3, DOCK9, LNPEP, OGA, SERINC3, ITGA6, MAP4K4, PCDH1, SYNE2, SLC5A3, HNRNPA1, EIF4B, TMSB4X, TLN1, ACTG1, ARHGEF12

Decreased expression (100):
- NDRG1 (N-myc downstream regulated 1)
- TIMP3 (TIMP metallopeptidase inhibitor 3)
- PHLDB2 (pleckstrin homology like domain family B member 2)
- INTS6 (integrator complex subunit 6)
- IGF2 (insulin like growth factor 2)
- GAPDH (glyceraldehyde-3-phosphate dehydrogenase)
- RPS21 (ribosomal protein S21)
- TMSB10 (thymosin beta 10)
- HERC4 (HECT and RLD domain containing E3 ubiquitin protein ligase 4)
- HSP90B1 (heat shock protein 90 beta family member 1)
- RCOR1 (REST corepressor 1)
- KCNMA1 (potassium calcium-activated channel subfamily M alpha 1)
- LAMA5 (laminin subunit alpha 5)
- RBM39 (RNA binding motif protein 39)
- TPT1 (tumor protein, translationally-controlled 1)
- IL1RAPL1 (interleukin 1 receptor accessory protein like 1)
- SH3BGRL3 (SH3 domain binding glutamate rich protein like 3)
- GNAS (GNAS complex locus)
- RABGEF1 (RAB guanine nucleotide exchange factor 1)
- ADAMTS16 (ADAM metallopeptidase with thrombospondin type 1 motif 16)
- NUCKS1 (nuclear casein kinase and cyclin dependent kinase substrate 1)
- ZCCHC7 (zinc finger CCHC-type containing 7)
- HM13 (histocompatibility minor 13)
- UBE2H (ubiquitin conjugating enzyme E2 H)
- S100A10 (S100 calcium binding protein A10)
- RPS24 (ribosomal protein S24)
- PSD3 (pleckstrin and Sec7 domain containing 3)
- SPAG9 (sperm associated antigen 9)
- RAP1B (RAP1B, member of RAS oncogene family)
- SEC24A (SEC24 homolog A, COPII component)
- RPS6 (ribosomal protein S6)
- MORF4L2 (mortality factor 4 like 2)
- PTMA (prothymosin alpha)
- ARF4 (ARF GTPase 4)
- RPLP2 (ribosomal protein lateral stalk subunit P2)
- MT2A (metallothionein 2A)
- MTSS1 (MTSS I-BAR domain containing 1)
- ANKRD11 (ankyrin repeat domain 11)
- COPA (coat protein complex I subunit alpha)
- MT1X (metallothionein 1X)
- RAB2A (RAB2A, member RAS oncogene family)
- SEC31A (SEC31 homolog A, COPII component)
- NT5C2 (5'-nucleotidase, cytosolic II)
- COG6 (component of oligomeric golgi complex 6)
- SLC35F3 (solute carrier family 35 member F3)
- HIVEP3 (HIVEP zinc finger 3)
- TRA2A (transformer 2 alpha homolog)
- IARS1 (isoleucyl-tRNA synthetase 1)
- UFM1 (ubiquitin fold modifier 1)
- SLCO4A1 (solute carrier organic anion transporter family member 4A1)
- MUC5AC (mucin 5AC, oligomeric mucus/gel-forming)
- HMGA1 (high mobility group AT-hook 1)
- RAB7A (RAB7A, member RAS oncogene family)
- TRPC4AP (transient receptor potential cation channel subfamily C member 4 associated protein)
- GARS1 (glycyl-tRNA synthetase 1)
- ARID4B (AT-rich interaction domain 4B)
- AP3B1 (adaptor related protein complex 3 subunit beta 1)
- MBOAT2 (membrane bound glycerophospholipid O-acyltransferase 2)
- SRP54 (signal recognition particle 54)
- PDE4D (phosphodiesterase 4D)
- RPL11 (ribosomal protein L11)
- ITCH (itchy E3 ubiquitin protein ligase)
- TTC3 (tetratricopeptide repeat domain 3)
- SBF2 (SET binding factor 2)
- CLINT1 (clathrin interactor 1)
- H1-0 (H1.0 linker histone)
- HSPG2 (heparan sulfate proteoglycan 2)
- PFN1 (profilin 1)
- PNISR (PNN interacting serine and arginine rich protein)
- FSCN1 (fascin actin-bundling protein 1)
- ZSWIM6 (zinc finger SWIM-type containing 6)
- SEC24D (SEC24 homolog D, COPII component)
- CDK13 (cyclin dependent kinase 13)
- RPL35A (ribosomal protein L35a)
- KMT2E (lysine methyltransferase 2E (inactive))
- EIF2S2 (eukaryotic translation initiation factor 2 subunit beta)
- AP2B1 (adaptor related protein complex 2 subunit beta 1)
- STC1 (stanniocalcin 1)
- P4HB (prolyl 4-hydroxylase subunit beta)
- PDLIM5 (PDZ and LIM domain 5)
- MARCKS (myristoylated alanine rich protein kinase C substrate)
- MDK (midkine)
- SCFD1 (sec1 family domain containing 1)
- LMAN1 (lectin, mannose binding 1)
- TMEM165 (transmembrane protein 165)
- RPL34 (ribosomal protein L34)
- HSPA5 (heat shock protein family A (Hsp70) member 5)
- WSB1 (WD repeat and SOCS box containing 1)
- SLC38A2 (solute carrier family 38 member 2)
- JMJD1C (jumonji domain containing 1C)
- ALCAM (activated leukocyte cell adhesion molecule)
- PDXDC1 (pyridoxal dependent decarboxylase domain containing 1)
- ESYT2 (extended synaptotagmin 2)
- ABTB2 (ankyrin repeat and BTB domain containing 2)
- ABI3BP (ABI family member 3 binding protein)
- CBFA2T2 (CBFA2/RUNX1 partner transcriptional co-repressor 2)
- DPM1 (dolichyl-phosphate mannosyltransferase subunit 1, catalytic)
- TNS3 (tensin 3)
- EGFR (epidermal growth factor receptor)
- TBC1D23 (TBC1 domain family member 23)

Set: Gallic acid_Hs 766T
Gallic acid perturbation in Hs 766T cell line (Tahoe Therapeutics)
